Organism: Homo sapiens
Source: Enrichr library LINCS L1000 Chem Pert
Set type: genes differentially expressed after treatment with a drug or compound
Resource: https://clue.io/

Up-regulated or higher (48):
RBM15B, PLK2, IRS2, LCN2, PRPF4, AREG, STAT1, CCL4, CFB, GNAS, SNX11, NPTX2, POLG2, TFF3, PELI1, SLC12A2, TAP1, TPD52L1, RPS4Y1, MSLN, SYBU, CDKN1A, NR4A2, ISG15, SLC39A8,
LEF1, IRF9, CHAC1, TWIST1, GUSBP3, SERINC1, CXCL8, NPIPB3, GBP2, GPER1, CXADR, DSP, IER3, HSD17B11, SWAP70, TTLL7, ITPRID2, MAPKAPK5, ENOSF1, RUNX3, BPHL, BHLHE41, CCDC92

Down-regulated or lower (30):
CYP4B1 NRP1 IMPA2 EIF5A MBNL2 CHST15 LIPA VCAN HSD11B1 MYCBP EFEMP1 SFTPB MDFIC ENO1 PID1 TM4SF1 DLK1 BNIP3 TTC3 VPS28 VAMP8 GLIPR1 MAPKAPK3 HMGA2 PHACTR2
CCND2 SFRP1 CST3 KCTD12 AKR1B10

Gene list: LJP008 PC3 24H-azacitidine-0.12
